diethylstilbestrol mus musculus gpl6887 gse37969 chdir (part 2 of 2)
Mus musculus, Enrichr library Drug Perturbations from GEO 2014

Study: GSE37969
Set type: genes differentially expressed after treatment with a drug or compound
Resource: http://www.ncbi.nlm.nih.gov/geo/

Up-regulated or higher, continued:
Eif5a, Zswim1, Ino80, Ntan1, Mbnl2, Hs3st1, Hpf1, Sult2b1, Trpt1, 2410006H16Rik, Rab5b, Lrrn1, Bin1, Gstm1, Pdlim2, Gne, Ubc, Gnb2, Pttg1ip, Them5, C730026J16, Ptbp1, Shkbp1, Npm3, Gtf2ird1,
Pnkp, Casp6, Exog, Mcm6, Smo, Phb2, Mindy2, Sdad1, Rcsd1, App, Ap3d1, Rnf113a2, Dhx34, Ambra1, Nup85, Mbnl1, Rbsn, Pdk3, H4c18, Gpc1, Dcaf15, Sel1l3, Zc3h7a, Arl6ip1, Rnf166,
Ubr7, H3c2, Abhd4, Supt3, Stard4, Ilk, Exd2, Trpc4ap, Ivd, Polr2d, Dgkq, Hoxb7, Get4, Syncrip, Cnot11, Cx3cl1, Drosha, Cdt1, Tbc1d10c, Mgrn1, Rpl38, Pde12, Enpp5, Gstt2, Mpst,
Rhot2, Xpnpep1, Pex11b, Stag1, Git1, Rbfox2, Cntnap2, Elac2, Stx7, Stx8, Cdk4, Map1s, Fkbp9, Mrps25, Zeb1os1, Isg20l2, Cggbp1, Rapgef1, Pold3, Prpf38a, Dnajc2, Mb21d2, Tprg1, Stub1, Vps72,
Exosc8, Nt5c3b, Cap1, Trim8, Pdgfb, Sptbn2, Mllt1, Ramp2, 2310033P09Rik, Prim2, Il17rc, Prodh, Tuft1, Srf, Btrc, Vasn, Cdo1, BC046331, Pdp2, Rbpms, Fjx1, Ilf2, Aagab, Gatd1, Ankhd1,
Fgf1, Sar1a, Foxo1, Retreg2, Htatsf1, Snrpd1, Dpp3, Wiz, Tbc1d2, Cd1d1, AI480653, Zfp551, Mlst8, Ormdl3, Nudt11, Esr1, Rcan3, Fhip1b, Dhx30, Acly, Ncbp1, Sorcs2, Tmem9, Cmip, Dnajc8,
Dab2, Sgsm2, Ngfr, Helz, Tdg, Rbp1, Hnrnpdl, Ggcx, Wwc2, Aebp2, Ano9, Daam1, Romo1, Sv2b, Tnk1, Ermard, Pja1, Nsfl1c, Tpmt, Rpp25l, Fxn, Dnajc16, Panx1, Mrps26, Cmtm7,
Fam89b, Rab17, Tpbg, Ints5, C530036F05Rik, Rae1, Rpa1, Tonsl, Prnp, Csrp1, Sgpl1, Sack1d, CYHR1, Hycc2, Prpf19, Col4a4, Nr2c2ap, Trim28, Lage3, Polr2j, Ndufa5, Rabl6, S100a16, Stab1, Fam217b,
Ttc3, Msln, Rpl13a, Nkd2, Cyrib, Hdac11, S100a10, Tmem132a, Rnf186, Fhod1, Smpd1, Slc25a11, Exosc2, Emsy, Pigk, Nhlrc2, Anks1, Fcho1, Dnmt1, Tiam1, Snrpd2, Gpx7, Acsl1, Ca5b, Nfib,
Baiap2, Dab1, Col14a1, Timm44, Fbxl14, Mier2, Fgfr2, Thap4, Nek9, Cdk6, Ppp6r1, Hgs, BC017647, Med15, Zfp518b, Fam185a, Ttc9c, Cbx2, Golga7, Rpl36al, Rpl36a, Irgq, Col4a5, 1700030K09Rik, Chd4, Trmt1l,
Zmym2, Ap2s1, Lamb2, Adcy6, Gucy1a1, Cpxm1, Dhx36, Lyz1, Rspo3, Mknk2, Rpap1, Thoc3, Trappc5, Cxxc5, Gpr20, Klf3, Mgst3, Fam53c, Midn, Exoc3, Reep3, Pradc1, Rpa3, Srrt, Zswim6,
Nup93, Zfp532, Mrpl48, Stk24, Evpl, Niban2, Sipa1l1, Ube2o, Rad9a, Zfp219, Rtel1, Nup210, Avl9, Leng1, Bag4, Klk8, Nisch, Ankrd54, Ints6l, Tmem181a, Lmntd2, Ptgr3, Cops5, Ndufv1, Arnt,
Zcchc14, Eif3i, Fam98a, Cdk2ap1, Nt5c3, Zfp574, Tnks, Nucks1, Rsl24d1, Lasp1, Dnaaf1, Pip5k1a, Acbd6, Brd2, Gdpd5, Enpp4, Cdk16, Phactr4, Mpnd, Adar, Fchsd2, C130057N11Rik, Otud5, Mrpl10, Fnbp1l,
Pcolce, Pacsin2, Clic4, Khdrbs1, Rps5, Ccdc120, Crabp2, Muc5ac, Gorasp1, Itpkb, Siva1, Psmd1, Naprt, Cuedc2, Fam20c, Bclaf1, Carhsp1, Rhobtb2, Arhgap23, Calu, Fen1, Nudt16l1, Saal1, Med18, Cdk2,
Cebpd, Rbm33, Nat8f4, Snapc3, Med19, Mier3, Scnm1, Epm2aip1, Klhdc4, Vmp1, Hmgxb3, Myh8, Srp14, Smim11, Drg1, Enc1, Fut8, Pgcka1, Zfp395, Bora, Aldh16a1, Ip6k2, Qars1, Hs2st1, Sox12,
Mrps5, Plagl2, Mtx3, Sack1h, Wnk1, Atxn2, Gnb1, Irf2bp1, Gcnt1, Med12, Fbxo45, Lrrc28, Gsk3b, Sumo1, Washc3, Zfas1, Bcl2l11, Ppp2cb, Vwa2, Acads, Dipk2a, Myo5b, Sh3bgrl3, Eloc, Ranbp9,
Phf6, Ccn4, Ilkap, Pole3, Rubcn, Samd10, Pomp, Stt3b, Asxl1, Prkca, Zcchc8, Dnajb1, Arfgap1, Tab2, Zbtb8a, Tspan6, H3c1, Ets1, Pum3, Nhsl3, D930048N14Rik, Txnrd3, Tcf7l2, Mad1l1, Tfrc,
Bccip, Wnk4, Ints1, Lynx1, Pxn, Cobl, Lrrc40, Irf2, Ccdc137, Cercam, Eif4e2, Galnt10, Card10, Decr1, Bhlhb9, Vav1, Ttc4, Fam76b, Gpr27, Arfip1, Ankrd13b, Extl3, Hdac3, Unc5b, Tpst1,
Zfhx2, Ostm1, Atp5if1, Tnfaip2, Gnpat, Thbs2, Phf14, Ercc3, Atp13a1, Epb41l2, Ift172, Dyrk1b, Apex1, Hap1, Csnk1e, Tpm4, Unc119b, Mrpl37, Trim41, Eef2, Tmem132e, Rps26, Dcbld1, Robo1, H2ac21, Dhodh,
Tmed1, Gm13981, Lsm14b, Atm, Zfp704, Cul3, Hnrnpc, Sorl1, Ppid, Snhg5, Helb, Eif1ad, Dtymk, Fzr1, Sirpa, Zfp282, Irf2bp2, Psmd12, Mrps33, Dctpp1, Kif4, Zfp639, Ireb2, Gstk1, Tacc1,
Stk35, Akr1c19, Eif4e3, Rbmx, Mrto4, Coa8, Cers5, Ppp1r36, Nudt22, Brd7, Cited2, Setd5, Bcl11b, Rbbp4, Swsap1, Cgnl1, Gstz1, Arhgef11, Arl6, Ffar4, Ino80c, Erh, Krt8, Cep89, Rpl34,
Nuak2, Eef1g, Tmem256, Kcnc2, Pdlim7, Klf7, Ensa, Pds5a, Jade1, Scly, Myg1, Tatdn2, Stx1a, Traf3, Etv5, Tnrc6a, Serf1, Polr1e, Banf1, Nfkb1, Rsrc1, Setd6, Mtmr3, Cpe, Mapk14,
Aopep, Rcbtb2, Sh3rf1, Zbtb21, Kbtbd4, Zfp777, Eif3g, Gata2, Ubr5, Rps19, Dtx3, Sdc3, Nopchap1, Ank3, Lsm1, Ddx39b, Phrf1, Mmp2, Pbx2, Chchd5, Smchd1, Ndufb3, Bud13, Exoc6b, Spen,
Ror2, Pla2g12a, Mterf4, Pigp, Foxl3, Rpl21, H4c9, Ube4b, Atp6ap2, Dcakd, Ywhab, Mrpl47, Blm, Dnajc5, Luzp1, Zfp30, Ccser2, Sppl2b, Casp9, Psme1, Snrk, Sbno1, Comt, Ccny, Birc2,
Vav2, Pcgf5, D5Ertd579e, Lrrfip1, Prune1, H3c13, Khdc4, Kat2a, Dhx8, Taf5l, Cdv3, S100a14, Mmp23, Aqp4, Srsf11, Ndufs6, Ankra2, Kat6b, Rnpepl1, Lrfn3, Gjb2, Ncaph2, Mrpl2, Kif22, Trp53inp1,
Zfp277, Il18, Aamp, Cd99l2, G3bp1, Map4k4, Anks6, Mapkapk3, 1810055G02Rik, Samhd1, Plau, Srsf2, C2cd2, Gusb, Irf6, Sap30, Plec, Gab1, Trpv6, Arhgef2, Hat1, Bax, Erbb2, Rhobtb3, Tab1,
Rab11fip5, Rrm1, Krtcap3, Rbx1, Mcrip1, Ccnb1, St6galnac2, Klf5, Oaz2, Slc45a4, Saraf, Nme3, Msl2, Mtrf1, Tbc1d25, Cbr2, Tsen34, Snx30, Sccpdh, Dcaf5, Pias1, Six1, Arpp19, Extl2, Trim39,
Dlgap4, Elof1, Mrpl23, Fam111a, Vars2, Ro60, Mtap, Dmpk, Lrwd1, Puf60, Maml2, Casp1, Prpf40b, Mzt1, Hikeshi, Smarce1, Spag7, Ift27, Cherp, Nme4, 9630025H16Rik, Lrrc8d, Tubgcp2, Shroom1, Tmem120a,
Actr1a, Xpa, Nrarp, Fsaf1, Casp2, Klhl24, Tnfsf13b, Lrrc8c, Porcn, Snx33, Pou2af3, Vps51, Psmb6, Stau2, Pld2, Rps11, Eif4a3, Gjb3, Haus6, Sf3b3, Sap130, Hebp2, Ldhb, Urm1, Clca1, Nsmf,
Fbxl17, Gmcl1, Arglu1, Lzic, Ubtf, Zfp101, Zfp512, Atp5mc1, Spag4, Igf1r, Psme2, Skil, Slc48a1, Ppan, Ccdc12, 1110059E24Rik, Hacd3, Afmid, Trafd1, Dctd, Brd3, Trim21, Dnm1l, Zfp692, Tmco6,
Actr5, Anapc2, Srsf10, Eif2s2, Obi1, Rassf3, Selenoh, Chd8, Plekhf2, Nubp1, Cdca7l, Dicer1, Glt8d1, Sppl3, Atrip, Setd2, Ppp2r5d, Bop1, Slc19a2, Fbxl18, Elp1, Rpl37, Zfp35, Nrm, Lmnb2,
Prdm2, Stard7, Trim27, Rps21, Zkscan1, Cep152, Cep83, Ppp2ca, Ly6g6c, Pwwp3a, Brms1l, Ifi208, Eif4b, Gatc, Map7, Bacc1, Bnip2, Setd1b, 1700025G04Rik, Zranb1, Ngdn, Plgrkt, Rps9, Ifngr1, Lyrm2,
Mtln, Akap11, Sf3b5, Nmrk1, Ywhaz, Tmed4, Dhx15, Mzt2, Eif3d, Kat5, Zfp410, Nrp1, Foxq1, Emp3, Lypd6, Prpf3, Ndufa10, Igsf9, Ilf3, Cavin3, Zbtb5, Sdf2, Anxa8, Polr3b, Ldaf1,
Psmc4, Tmem167, 2010004M13Rik, Brd4, Spon2, Barx2, Micall2, Ptk2, Fbxo34, Fbxl20, Eif1a, Phf20l1, Dock6, Sox17, Amigo2, Tes, Repin1, Cbx6, Nusap1, Naa30, Phax, Aprt, Prkch, Tspyl3, Peg3,
Golgb1, Rnps1, Hjurp, Rfc2, Mapk8, Zrsr2, Rbm42, Dennd4a, Top3b, Prmt5, Zfp469, Smg1, Ubr1, Anp32e, Igf2, Nfat5, Ubb-ps, Chtf8, B130024G19Rik, Grpel1, Ankrd6, Tamalin, Upk1a, Arhgdig, St6gal1,
Shfl, Sif1, Rps7, Rnf4, Uqcc1, Map3k1, Cenpn, Mybl2, Farp1, Ddx11, Gnb1l, Zfp260, Zfpm1, Ube2k, Tmem79, Auts2, BC002230, Tgfbi, Cgas, Ndufaf1, Rab15, Ap1m1, Ubg, Eri3, Mtpap,
Zbtb39, Tnfaip8, Slc66a3, Thnsl1, Adat2, Aatf, Szrd1, Smarcd2, Rpap3, Tulp1, Gga2, Eif2d, Raf1, H4c11, Zc3h4, Flot1, Gm12816, Smg6, Twf1, Eef1b2, AI837181, Rictor, Igsf5, Marcks, Mxd4,
Actl6a, Dus3l, Cenpm, Slx9, Ap4m1, Lypd6b, Med23, Prkacb, Gga1, Prkaca, Gm10145, Scap, Tgm5, Snrnp200, Vps41, Rbbp5, Polr2i, Arl8a, Rabgap1, Lyz2, Castor1, Alkbh2, Snx27, Gpr107, Gapt,
Mcm2, Dgcr6, Ndst1, Carm1, Mix23, Snrpd3, Mapk1, Spdl1, Ubfd1, Zfp414, Clk3, Thoc7, Ap2b1, Wnt7b, Satb1, Parl, Dlst, Cwf19l2, Dync1li2, BC030476, Tirap, Zc4h2, Stat3, Lypd1, Dpp8,
Ogfr, Slc75a1, Usp3, Rbm3, Nde1, Fzd7, Prkcd, Aldoc, Chrac1, Top1, Ap1g2, Klc1, Fam124b, Txnl4a, Dele1, Pank2, Selenon, Plch2, Ints9, Top2a, Ccs, Phf10, Pard6g, Synpo, Idua,
Rpl3, Ddx17, Afdn, Msrb2, Rpl28, Chchd1, Septin2, Grsf1, Dennd11, Mprip, Kansl3, Brk1, Nr1h2, Pygb, Tdrd3, Maf1, Tmem97, BC017612, Tubg1, Ppp4r1, Cnn3, Rnf214, Nceh1, Rpl23, Mettl1,
Nedd4, 6030458C11Rik, Ddx6, Sugp2, A730063M14Rik, Kat14, Sap30l, Nck2, Pycr3, Zfp184, Gtf2e1, Ncbp3, Ndn, Noc2l, Hgh1, Gm10052, Elob, Csnk1d, Dph3, Fzd10os, Bud23, Chtop, Adissp, Chordc1, Sik3,
Adck1, Hoxb5, Supt7l, Gtf2ird2, Yif1b, Ube3d, Ercc6l2, Sf3a1, Plscr1, Mmp14, Tshz1, Mrps9, Ykt6, BC048679, Bloc1s5, Sox4, Rhbdl2, Rnf185, Vps35l, Zfp185, Cyp2d22, Wdr6, Xpr1, Bex4, Cenpl,
Vps54, Armcx2, Zw10, Ptp4a2, Rnf6, Ppp4c, Mapkap1, Nans, H3f3b, Lrrc61, Paip2b, Csde1, Gfer, Coq6, Fubp3, Brd9, Eif1-ps3, Prkd2, Pkd2, Cpsf7, Abhd11, Serping1, 2410002F23Rik, Meis1, Usp5, Pdpn,
AI467606, Arid1a, Cdc42bpb, Zfp87, Rell1, Igdcc3, Mcm10, Dhrs1, Shroom3, Eif4g1, Trps1, Mbd1, Zfx, Rab14, Hsph1, Crkl, Rab4a, Slc25a38, Capn15, Knstrn, Rps20, Rpusd4, Pdcd7, Commd1, Alkbh7,
Uba2, Uba1, Ppp6r3, Abcf1, Tceal9, Vav3, Mat2a, Tob1, Fbxo32, Dym, Ap1g1, H2ac10, Mcph1, Efna5, Tmem198b, Rnf146, Copa, Prrc1, BC052040, Gtf3c5, Dennd2b, Gtf2h3, Tuba1b, Amotl1, Slc35e3, Ppfia1,
Zfp579, Pbk, Sin3a, Elp2, Rarres2, Rpl7l1, Rsl1d1, Marf1, Megf8, Mff, Itgb5, Cd44, Ccdc15, Fbrsl1, Zfp362, Fam91a1, Rtcb, Susd1, Mov10, Gm2a, Fgd2, Camk2g, Eprs1, Gprc5a, Bud31,
Pex14, 4930522L14Rik, Ints15, Rtl8a, Cdc45, Ptk7, Gtf3a, Uba6, Hnrnpa0, Ptms, Wwc1, Pcbp2, Elp3, Mlxip, Grhl1, Large2, Mxra8, Emc8, Bahcc1, Cd276, Zdhhc8, Slc25a37, Vezf1, Pak1ip1, Mob1a,
Ssbp3, Elf1, Sirt6, Rad54b, Cct3, Dazap1, Poldip3, Nelfe, AW549877, H4c6, Retsat, Snrpf, Mettl22, Sem1, Mtmr10, Ddx20, Tmem11, Dhrs3, Cacnb3, Shisa2, Cyria, Kifc1, Mrpl38, Rpl11, Lars1, Ptprf,
Stk25, Ssna1, Flywch2, Fibp, Dusp16, Bbs4, Zfp64, 2700049A03Rik, Wfikkn1, Nfe2l3, Clk2, Kctd20, Faap100, Trim3, Cmtm8, Cct8, Ctf1, Atad3a, Rmp24, Nfatc4, Tcf7l1, Fra10ac1, Dbnl, Surf2, Plekhm2,
Ltbp3, Ppp4r3a, Fam107b, Tpr, Serpine2, Vapb, Prkag1, Ctdspl, Gprasp1, Ap1ar, Nin, Nme2, Sympk, Abhd12, Kars1, Slc20a2, Tm2d2, Tbl1x, Ptrh2, Map3k3, Kdm2b, Tut7, Ralgps1, Xtbd1, Prr14,
Mall, Lgals7, Spred2, Ten1, Rnf135, Plekhg2, Micos10, Nicn1, 2900026A02Rik, Tmem223, Zer1, Ube2d2a, Kdm6a, Dusp1, Tjp2, Luc7l2, Snw1, Cux1, Agrn, Yap1, Ccnf, Tmem108, Bltp3a, Mapk6, Eral1,
Wipf2, Terf1, Retreg1, Rxrb, Rtf2, Il18r1, Tbk1, Nvl, Cdc14b, Pcif1, Aars1, Vps29, Acat2, Aftph, Cish, Homer2, Pced1a, Calm2, Rbm43, Upf2, Zdhhc6, Asprv1, Ptges2, 2310009B15Rik, Strn4,
Egln3, Rwdd1, Kdm1a, H2az1, Anapc5, Smad5, Tcirg1, Ctc1, Sec24c, Bcl2l12, Slc16a7, Nudt16, Rapgef2, Notch3, Slc25a15, Cchcr1, Tbc1d10b, Cd68, 1500011B03Rik, Lsm10, Idnk, Zmym6, Cep120, Nipbl, Vps16,
2310022B05Rik, Ammecr1l, Tsc22d4, Disp1, Trp53, Fbxw8, Mks1, Mrpl22, Sdk1, Alyref, Cmc1, Zfp703, Borcs6, Slc45a3, Lgi2, Ube2q2, Tcaf2, Anp32a, Apcdd1, Ifngr2, Xrcc3, Txnrd2, Ociad1, Nsmce2, Hbp1,
Hoxb4, Ppic, Zc3h14, Ubac1, Srebf2, Fbln1, Maged2, Myo6, Clspn, B3gnt9, Mtf2, Ssr1, Stmn2, H4c1, Smim7, Rlim, Suz12, Dennd6b, Ell3, Prkar1a, Mettl3, Etl4, Tmem65, Pars2, Fiz1,
Hipk2, Gtf3c3, Ephb6, 1110059G02Rik, Mms22l, Ciz1, Pdcd4, Klrg2, Ephb4, Ttl, Add3, Cbx3, Slc5a6, Ddx41, Ankmy2, Pitpnc1, Man2c1, Noc4l, Tlr1, Ttf2, Igsf3, Tmem44, Itpr1, Dnajc3, Rnf169,
Prdx2, Spsb3, Fam117a, Gpbp1, Hoxb2, Lztr1, Morc2a, Tmem134, Ccdc126, Xpc, Iqcb1, Sgf29, Rbbp9, Smarcc2, Bicd2, Hsbp1, Ubap2, Commd7, Scyl3, Fam110a, Rpl19, Rbak, Ddb2, Toe1, Cdan1,
Ctsa, Ctxn1, Hdac2, Cdk13, Lcp1, Topors, Nsd2, Mrpl28, Zfp207, Phkg2, Cenpb, Ccdc102a, Dlg3, Lsm4, Nudt18, Lpl, Zfp512b, Fnbp1, Mapk8ip1, Nipsnap3b, Sptbn1, Tedc1, Arhgef19, Brca2, Cnot2,
Gtf2f1, Zfp36l1, Foxj2, Timp2, Ddit4, Itfg2, Polrmt, Clta, Smpdl3b, Ift88, Hnrnpab, Srrm2, Strbp, Mcmbp, Eif3f, Rsad1, Klhdc2, Cep164, Per2, Krt17, Gnl3, Mettl17, Utp6, Dctn5, H4c17,
Mmp11, Zfp428, Cfap97, Ints13, Tfap2c, Rpl29, Tspan7, Tmprss13, Atg13, Krt18, Rhbdf1, Mmgt2, Rps15, Hsd17b7, Bcas2, Flna, Tmem107, Rbm5, Fam120b, Slu7, Tnpo3, Ccnjl, Tbl1xr1, Ddx50, Tcf4,
Dap3, 5430434G16Rik, Lxn, Cavin1, BC032203, Ctdsp2, Col5a1, Stk11, Wsb1, Lrig3, Osbpl9, Slc12a7, Firre, Snn, Cox20, Cxxc1, Vangl2, Cdca7, Ncmap, Ubtd2, Osgep, Ung, Ptpru, Acvr2b, Marveld1,
Wdhd1, Ccdc43, Cnnm3, Cirbp, Zpr1, Tlr6, Gm5512, Cs, Ppdpf, Kctd5, Cib2, Ep400, Ppp3r1, F2r, Dnajc6, BC053749, Pfas, Zyx, B4galt1, Ubqln4, Dgcr2, Acsl4, Mtcl2, Epb41l4a, Thg1l,
Gid8, Fam171a2, Srpk1, Rfc5, Ik, Cyb561, Nit1, Actn4, Trmt61a, Pfkfb4, Ppcs, Mafg, Cdk5rap2, Lemd2, Pex11a, Hdac5, Sidt1, Zfp263, Slc7a5, Kif15, Ap3s2, Rpl7, Ethe1, Rps14, Abcb8,
Idh3g, Cyp4f16, Ctdsp1, Tmem237, Ebpl, Zfp865, Impa2, Dcph1, Trim26, Cd2bp2, Cables1, Trim33, Rpl24, Ssbp1, Leprotl1, Eml3, Abhd5, Ncor1, Pla2g2c, Ubp1, Taf11, Mbtps1, Me2, N4bp2, Hivep3,
Ints3, Rpl27a, Bag3, Ptpdc1, Anapc7, Fastkd5, Rfx7, Jakmip1, Eml4, Tle4, Rpl30, Lgals1, Pla2g4b, Dpp4, Spc25, Bcl9l, Impact, Dnajc15, Wfdc15b, Slc2a6, Klhl23, Srp9, Naa35, Aaas, Oscp1,
Zdhhc16, Man2b1, Angptl7, Crcp, H2ac15, Ntpcr, Mycbp2, Axin2, Smarca2, Tmem53, Qtgal, Faah, Ube2l6, Cdh16, Thada, Arhgef4, Kdm5b, Rab31, Tia1, Morn4, Ogdh, Pard3, Nphp1, Mras, Rrbp1,
Swap70, Entpd4, Fmnl2, Slc8b1, Rab3d, Zfp664, Ctnna1, Numa1, Supt4b, Prdm4, Ankrd11, Tead2, Commd9, Diablo, Fzd3, Lemd1, Agfg1, Ing4, Nudcd3, Pias3, Plpp3, Msh6, Cox6b1, Cand1, Crybg2,
Pacs1, Srsf9, Lox, Cenpw, Dnlz, Mcf2l, Mex3c, Katnip, Nelfa, Sel1l, Atmin, Bend3, Map2k3, Nfatc3, Pan2, Nup107, Snrpg, C80913, Nup214, Zfp746, Gpr83, Fabp6, Cdc16, Ipo9, Cndp2,
Larp1, Poglut2, Taok1, Tyms, Hmgn3, Parn, Cdc42se1, Senp1, Trpc2, Atp5po, Fundc1, Gm5643, Btf3, Strip1, Fto, Thtpa, Fbxo16, BC026590, Fntb, Tgif2, Fndc10, Hectd1, Slc38a2, Sat2, Taf1d, Tfdp1,
Fggy, Gabarapl1, Dipk1a, Srsf1, Dcaf1, Abtb1, Gosr2, Frmd7, Fmnl3, Npepl1, HIST1H2AP, Abhd16a, Ttc22, Hvcn1, Eppk1, Psg23, 4930445K14Rik, Flrt1, Ganab, Mast4, Bcl11a, Gng7, BC022687, Mcm7, Aurkb,
Bmp1, Lsm3, Tnfrsf19, Mau2, Bnc1, Asic2, Szt2, Cox10, Trim16, E2f4, Mapk9, Raly, Dync1i1, Igf1, Ripk4, 5430406J06Rik, Tprkb, Gtpbp3, Dhcr24, Mplkipl1, Gpx8, Rpl36, Wt1, Mast3, Pcgf3, A930004J17Rik,
Smim14, Myo9b, Pik3ip1, Krt34, Ocrl, Atp2a3, Pcbp3, Cdipt, Ruvbl2, Nup205, Smad3, Ei24, Cibar1, Fam117b, Zfp212, Rprm, Fmo1, Prpf8, Rap2a, Ruvbl1, Tdrp, Xrcc6, Klf16, Dexi, Gpatch2,
Dcaf4, Cfdp1, Col17a1, Srsf7, Sfi1, Hnrnpm, Gak, Rida, Klhl17, Smim24, Pprc1, Grb10, Limk1, Nomo1, Sh2b1, Daglb, Psmd7, Sh3gl1, Igfbp7, Morf4l2
